Set: Staphylococcus epidermidis Macrophage 4hr GSE67427
Species: Homo sapiens
Database: Enrichr library RNA-Seq Disease Gene and Drug Signatures from GEO
Study: GSE67427
Set type: genes differentially expressed between conditions of a GEO RNA-seq study
Resource: http://www.ncbi.nlm.nih.gov/geo/

Up-regulated or higher (496):
ACADVL, ACOD1, ACSL1, ACSL4, ACSL5, ADA, ADAM19, ADGRE2, ADM, AHR, AKR1B1, AKR1C1, AKR1C2, AKR1C3, AKT1S1, ALCAM, ANTXR2, ANXA1, ANXA5, AP000769, APOC1, APOC4-APOC2, APOL2, APOL3, APOL6,
AQP9, ARID5A, ARID5B, ARL5B, ATF3, ATF4, B4GALT5, BAALC, BACH1, BASP1, BATF, BCL2A1, BCL3, BHLHE40, BHLHE41, BIRC3, BLVRA, BTG1, C1orf122, C1QTNF1, C3AR1, CALM1, CASP1, CASP4, CCL1,
CCL15, CCL18, CCL2, CCL20, CCL22, CCL3, CCL3L1, CCL3L3, CCL4, CCL4L2, CCL5, CCL7, CCL8, CCNL1, CCR5, CCR7, CCRL2, CD274, CD300E, CD40, CD44, CD48, CD52, CD55, CD63,
CD83, CDC37, CDC42EP2, CDCA4, CDK5RAP2, CDKN1A, CFB, CFLAR, CHI3L1, CIRSR, CISH, CKB, CLCF1, CLEC2B, CLEC4E, CLIC4, CMPK2, COL6A2, COXFA4L3, CPM, CRABP2, CREG1, CSF1, CSF2, CSF3,
CSRNP1, CSTA, CSTB, CTD-2545G14, CTSL, CXCL1, CXCL10, CXCL2, CXCL3, CXCL5, CXCL8, CYB5R3, CYP27A1, CYP27B1, CYRIA, DBI, DCUN1D3, DDIT4, DDX60L, DHX58, DNAAF1, DNAJA1, DNAJB11, DNAJB6, DNAJC3,
DPYSL3, DRAM1, DUSP1, DUSP2, DUSP5, DYNLL1, DYNLT1, EBI3, EGR2, EHD1, EIF1, EIF1B, EIF3CL, EMILIN1, EPSTI1, EREG, ETS1, ETS2, F3, FCAR, FCER1G, FCGR2A, FGR, FJX1, FNIP2,
FOSL2, FSCN1, FSD1L, FTH1, G0S2, GADD45B, GADD45G, GBP1, GBP2, GBP5, GFPT2, GK, GLA, GLIPR2, GLRX, GLUL, GNG10, GPR132, GPR84, GRAMD1A, GRINA, GSDMD, GTF2B, GTF2IP1, H3-3A,
H3-3B, HBEGF, HCAR2, HCAR3, HCK, HELZ2, HLA-A, HLA-B, HLA-F, HS3ST3B1, HSPA5, HSPA6, ICAM1, IDO1, IER2, IER3, IER5, IFI16, IFI35, IFI44, IFI44L, IFI6, IFIH1, IFIT1, IFIT2,
IFIT3, IFITM3, IGSF6, IL10, IL10RA, IL12B, IL15, IL15RA, IL1A, IL1RN, IL23A, IL2RA, IL2RG, IL3RA, IL4R, IL6, IL7R, INHBA, IRF1, IRF7, IRF9, ISG15, ITGAV, ITGAX, ITGB8,
IVNS1ABP, JAK3, JSRP1, JUN, JUNB, KDM6B, KLF6, KMO, KYNU, LAMB3, LAP3, LCP2, LGALS3, LIF, LILRA5, LILRB1, LILRB2, LILRB3, LILRB4, LIMK2, LITAF, MANF, MAP1LC3A, MAP2K3, MAP3K8,
MAPKAPK2, MARCKS, MCL1, MCOLN2, METRNL, MMP1, MMP19, MMP7, MORF4L2, MPZL1, MREG, MT-ATP6, MT-CO2, MT-CO3, MT-CYB, MT-ND1, MT-ND2, MT-ND3, MT-ND4, MT-ND6, MT1E, MT1M, MT2A, MTATP6P1, MTHFD2,
MTND1P23, MTND4P12, MTRNR2L1, MTRNR2L10, MTRNR2L11, MTRNR2L6, MTRNR2L8, MX1, MX2, MXD1, MYO1G, N4BP1, N4BP2L1, NABP1, NAMPT, NAMPTP1, NBN, NCF1, NDP, NDRG2, NECTIN2, NFKB2, NFKBIA, NFKBIZ, NLRP3,
NPIPB5, NR1H3, NR4A3, NUS1, NXF1, OAS1, OAS2, OASL, OGFRL1, OPTN, OSBPL8, OSM, OTUD1, P2RX4, P2RX7, PALM2AKAP2, PARP10, PARP12, PARP14, PARP9, PCGF5, PCNX1, PDE4B, PDGFB, PFKFB3,
PGD, PHF11, PILRA, PIM1, PIM2, PIM3, PLA2G7, PLAGL2, PLAU, PLAUR, PLD3, PLEKHO1, PLK3, PLSCR1, PML, PMP22, PNRC1, PNRC2, PPA1, PPARD, PPBP, PPP1CB, PPP1R15A, PPP1R15B, PRDM1,
PSMA3, PSMA6, PSMC1, PSME2, PTGIR, PTGR1, PTGS2, PTPN2, PTX3, RAB13, RAC2, RALA, RAP1B, RAP2C, RAPGEF2, RASSF4, RBM17, RCAN1, REL, RFTN1, RGS1, RGS16, RGS2, RHBDD2, RHBDF2,
RHOC, RHOQ, RIGI, RIN2, RIPK2, RNF144B, RNF19B, RNF213, RP11-159J3, RPL14, RPL35A, RPL36AL, RPL37, RPL37A, RPL41, RPS20, RPS9, RSAD2, RUBCNL, S100A11, SAMSN1, SAT1, SBNO2, SCN1B, SDC2,
SDC4, SEMA6B, SERF2, SERPINB1, SERPINB2, SERPINB9, SESN3, SLAMF1, SLAMF7, SLC11A1, SLC16A10, SLC1A3, SLC25A28, SLC2A3, SLC2A6, SLC39A14, SLC41A2, SLC7A11, SLCO4A1, SLFN5, SMAP2, SMIM3, SMOX, SMS, SNX10,
SOCS3, SOD2, SPRED1, SRGN, SRSF5, STAT1, STAT2, STAT4, STK26, STOM, STX4, TAP1, TAPBP, TCIRG1, TFEC, TFRC, TGM2, TIMP1, TLR8, TM4SF1, TMEM123, TNF, TNFAIP2, TNFAIP3, TNFAIP6,
TNFAIP8, TNFRSF14, TNFRSF18, TNFRSF1B, TNFRSF4, TNFSF15, TNFSF9, TNIP1, TNIP3, TP53INP2, TPT1, TRAF1, TRAF3IP2, TRIM25, TRIP10, TSC22D1, TSFM, TSPAN33, TXN, UBB, UBC, UBE2B, UBE2D1, UBE2D3, UBE2L6,
UBL3, UGCG, UPP1, UQCRB, USP12, VAV1, VCAN, VEGFA, VIM, VMP1, VNN1, VWA8, WARS1, WBP2, WI2-1896O14, WTAP, XAF1, ZBTB17, ZC3H12A, ZFAND5, ZFP36

Down-regulated or lower (497):
ABHD12, ABHD2, ABR, AC010970, ACLY, ACTB, ACTG1, ACTR2, ADA2, ADAM8, ADAM9, ADAP1, ADAP2, ADCY7, AGAP3, AHNAK, AIF1, AL513122, ALDOA, ALOX5, AMPD3, ANKH, ANXA2, AP1B1, AP1S2,
AP2M1, AP2S1, APLP2, APOE, APP, ARHGAP31, ARHGAP4, ARHGDIB, ARL6IP1, ARPC1B, ARPC2, ARPC3, ARPC4, ARRB2, ASAH1, ASAP1, ATF5, ATP1A1, ATP2A2, ATP2B1, ATP5F1A, ATP5F1B, ATP6AP1, ATP6AP2, ATP6V0B,
ATP6V1A, ATP6V1B2, AZIN1, B2M, BLTP2, BRI3, BTF3, C1QA, C1QC, C3, C5AR1, CALHM2, CALM2, CALR, CAMK1, CANX, CAP1, CAPG, CAPRIN1, CAPZB, CCND1, CCT5, CCT6A, CD14, CD151,
CD163, CD276, CD4, CD53, CD68, CD74, CD81, CD84, CD9, CEBPB, CERS2, CFD, CFL1, CHD4, CLEC5A, CLIC1, CLN8, CLTC, CLUH, CMKLR1, CMTM3, CNBP, COLGALT1, CORO1A, CORO1C,
COTL1, CSDE1, CSF1R, CSRP1, CST3, CTNNA1, CTNNB1, CTNND1, CTSA, CTSB, CTSC, CTSD, CTSH, CTSS, CTSZ, CXCL16, CYB561A3, CYBA, CYBB, CYFIP1, CYP1B1, DAPK1, DAZAP2, DDB1, DDOST,
DDX17, DDX5, DMXL2, DNAJC5, DNM2, DNMT1, DOCK2, DUSP6, DYNC1H1, EEF1A1, EEF1G, EEF2, EFHD2, EHBP1L1, EHD4, EIF3A, EIF3B, EIF3C, EIF4A1, EIF4B, EIF4G1, EIF4G2, EIF4H, EMILIN2, ENG,
ENO1, F13A1, FAM20C, FASN, FCGR3A, FCGRT, FERMT3, FKBP4, FLII, FLNA, FMNL3, FNDC3B, FPR3, FTL, FUCA1, G3BP1, GAA, GABARAP, GAL3ST4, GANAB, GAPDH, GAS7, GASK1B, GNA12, GNAI2,
GNAS, GNB1, GNS, GPNMB, GPR68, GPX1, GRB2, GRK2, GRN, GSN, GSR, GSTP1, GTF2I, HADHA, HCLS1, HDGF, HDLBP, HEXA, HEXB, HK1, HLA-DPA1, HLA-DPB1, HLA-DRA, HLA-DRB1, HM13,
HMGA1, HMGN2, HMOX1, HNRNPA1, HNRNPAB, HNRNPK, HNRNPU, HOMER3, HSP90AA1, HSP90AB1, HSPA8, HSPD1, HTRA1, IDH2, IER5L, IFI30, IFNGR1, IFNGR2, IGF2R, IL17RA, ILF3, IQGAP1, IRAK1, ITGA5, ITGB1,
ITGB2, ITGB5, ITM2B, KANK1, KCNAB2, KIAA0930, KLF13, KPNB1, LACC1, LAIR1, LAMP1, LAPTM5, LARP1, LASP1, LCP1, LDHB, LGALS1, LGMN, LHFPL2, LIMK1, LIMS1, LIPA, LMNA, LRP1, LTA4H,
LTBP2, LYN, LYZ, M6PR, MACF1, MACROH2A1, MAFB, MAN2B1, MAP7D1, MAPK13, MARCO, MAT2A, MAZ, MBD4, ME2, MFSD1, MINK1, MLEC, MLLT6, MMP14, MMP2, MMP9, MPEG1, MPP1, MRC1,
MRC2, MSN, MSR1, MT-CO1, MT-ND4L, MT-ND5, MT1G, MYC, MYH9, MYL6, MYO1E, MYO1F, MYO5A, MYO9B, MYOF, NBPF19, NCKAP1L, NCOA4, NFE2L1, NFKB1, NIBAN2, NIN, NOTCH2, NPC2, NPL,
NPM1, NRP1, NT5DC2, NUCLEOLIN, NUMB, OAZ1, OLFML2B, OLR1, P2RY11, P4HB, PABPC1, PDCD6IP, PDE4DIP, PDPN, PDXK, PEA15, PEAK1, PFKL, PFN1, PGAM1, PGK1, PI4K2A, PIEZO1, PIK3AP1, PIK3CD,
PIK3R5, PKM, PLEC, PLEKHB2, PLEKHO2, PLTP, PLXNA1, PLXNB2, PLXNC1, PLXND1, POU2F2, PPIB, PPIF, PPP1R14B, PPP1R9B, PPT1, PRDX3, PREX1, PRNP, PRPF8, PRRC2A, PRRC2C, PSAP, PSEN1, PTAFR,
PTBP1, PTGS1, PTMA, PTPRJ, PTTG1IP, QKI, QSOX1, RAB31, RAB5C, RAB7B, RACK1, RAN, RAP2B, RAPGEF1, RASSF2, RCC2, RHOA, RNASE1, RNF130, RNH1, RPL13, RPL13A, RPL15, RPL19, RPL27A,
RPL4, RPL7, RPL7A, RPL8, RPL9P8, RPLP0, RPN2, RPS11, RPS12, RPS15A, RPS18, RPS2, RPS3, RPS3A, RPS4X, RPS5, RPSA, RTN4, S100A4, S100A6, S100A8, SARAF, SCARB2, SCD, SEC61A1,
SELENOP, SEMA4A, SERPINE1, SFPQ, SGPL1, SGPP2, SH2B3, SH3BGRL3, SH3BP1, SH3BP2, SH3KBP1, SH3TC1, SIRPA, SLC16A1, SLC16A3, SLC25A3, SLC25A5, SLC25A6, SLC36A1, SLC37A2, SLC39A8, SLC43A2, SLC4A2, SLC6A6, SLC7A7,
SLCO2B1, SNRNP200, SON, SPARC, SPI1, SPP1, SQSTM1, SRC, SREBF2, SRXN1, SSH1, ST3GAL1, STAB1, STEAP3, STK40, SUN2, SUSD6, SYNGR2, TAGLN2, TBC1D9B, TGFB1, TGFBI, TGFBR2, TGOLN2, TIMP2,
TKT, TLN1, TLR2, TMBIM1, TMBIM6, TMEM119, TMSB10, TMSB4X, TNS3, TPD52L2, TPI1, TPM3, TPM4, TPP1, TRAF3, TRIM28, TRIM47, TRIO, TRIP12, TSPO, TTYH3, TUBA1B, TUBA1C, TUBB, TUBB4B,
TWF2, TXNIP, TXNRD1, TYROBP, VAMP8, VASH1, VAT1, VCP, VSIG4, WASF2, WDR1, WDR11, WDR81, WNK1, XRCC6, YBX1, YWHAG, YWHAH, ZFP36L1, ZMIZ1, ZNFX1, ZYX
